Gene set: SORT1
Species: Homo sapiens
Database: Harmonizome dataset LINCS L1000 CMAP CRISPR Knockout Consensus Signatures
Description: sortilin 1. This gene encodes a protein that is a multi-ligand type-1 receptor with similarity to the yeast carboxypeptidase Y sorting receptor Vps10 protein. The encoded protein, a trans-Golgi network (TGN) transmembrane protein, binds a number of unrelated ligands that participate in a wide range of cellular processes; however, it lacks the typical features of a signalling receptor. In the TGN, furin mediates the activation of the mature binding form. The encoded protein consists of a large luminal domain, a single transmembrane segment and short C-terminal cytoplasmic tail. The luminal domain contains a cysteine-rich region similar to two corresponding segments in the yeast Vps10p; the cytoplasmic tail is similar to the corresponding segment of the cation-independent mannose 6-phosphate receptor and the tail also interacts with the VHS domains of GGA (Golgi-associated, gamma-adaptin homologous, ARF-interacting) proteins. [provided by RefSeq, Jul 2008] (NCBI Entrez Gene Database, 6272)
Link: https://ncbi.nlm.nih.gov/gene/6272
Set type: gene perturbation
Association: gene-gene associations by differential expression of gene A following perturbation of gene B
Measurement: gene expression by L1000 assay

Increased expression (249):
SYNGR3, GNAS, ID1, BASP1, NFATC3, CD40, SDC2, KIF14, ANXA3, BST2, TM9SF3, RPS4Y1, IFI44L, TIMM22, MAGEA3, MECOM, MRPS16, OLFM1, KIF20A, SUCLG2, GGH, IFRD2, TIMM17B, FOXF1, ATAD2,
CNOT4, PTCH1, IGF2BP3, NELL1, L1CAM, PBK, MAGEA12, UBE2S, SNX11, CPS1, TESC, KIF11, PRMT1, GTSE1, ARHGEF12, CEP55, TCAF1, PTPRN2, PBX1, DMD, LMAN1, PKIA, GRIA2, DPYD, SMC2,
MYBL1, GBP1, IFIT1, DKK1, IGFBP2, ASPM, LAMB1, EIF1AY, TCN1, EPHB2, CENPF, IFI16, TFF3, NUCKS1, XK, ZBTB38, MELK, GNAI2, SLIT2, PRKCA, FGFR3, DLGAP5, ENPP2, NEFH, LRRN3,
ADCY3, CDC14B, KDM5D, SHCBP1, PRSS21, IFI44, CSRP3, LIG1, SFRP1, SYNE2, RFC5, EML4, DCPS, SYNM, TOP2A, PLCB4, PER3, CXCL10, GAD1, BEX3, TRIP13, ADAM19, FANCI, LIMA1, MYBL2,
NES, PTTG1, CXCR4, TNKS, MDFIC, CST3, TRPS1, NEK2, EFEMP1, PITX1, ASF1B, LRIG1, FOLR1, PRDX2, DONSON, ANXA6, MSLN, TACC3, TIMP1, CHGB, PPP2R2B, NCAPG2, REEP1, MDC1, CCNA2,
PFKL, NUDT21, GPR171, MEIS2, USP13, ASNS, PDE8B, NCAPH, CA9, LY75, MAGEA1, DEFA5, TYMS, PRC1, RAD23A, MRFAP1L1, ASAP1, PCK2, MBD1, CCSER2, EFR3A, CTSC, TPX2, AURKB, MYLK,
DEK, TNC, SLC25A37, IARS2, KIAA0232, HDAC6, CBX1, NLGN4X, PCLAF, BCHE, ATP8A1, SLC37A4, ACTB, CAPN7, MMP12, SLC17A6, APOBEC3B, C7, MB, BTBD3, PAX6, CCR7, DNAJC9, BUB1, UCP2,
PURA, TMEM106C, TFF1, IL33, TAF15, NCAPD3, TBL1X, ISG15, CDCA3, KIF23, RHOBTB3, FZD6, ACTG2, PAFAH1B1, MAP3K5, HMGN1, CHN1, TMEM100, ATP10B, NTS, TCIM, PSCA, CARM1, USP1, ROBO1,
ANP32B, NR2F2, PLK1, PNMA1, FOXE1, SLCO1B3, SEPTIN8, TFDP1, FZD2, CD302, BDH1, FANCG, NDC80, IL21R, ABCC3, GPR37, DEPDC1, ID3, VWF, GABRE, MEIS1, RAB2A, MRPS28, CTSB, KCNK3,
KIF15, RNASEH2A, SMC4, TSPAN5, NCAPD2, COL9A3, PLLP, SPRY2, USP46, TASOR, PGAP1, SCD, TUBG1, LPIN2, SMCHD1, SPAG5, PLEKHB1, SLC39A6, NSD2, MAMLD1, BMP2, PLOD2, SNX24, ASAP2

Decreased expression (249):
GAPDH LCN2 S100A9 S100A8 TUBB2A MMP7 CSTA ZDHHC6 S100A7 LTF CST6 SERPINB2 DNMT3A GJA1 PDZK1IP1 CHST15 H1-2 NVL KRT14 CCL20 H2AC6 THBS2 CD52 HSPA1A ATF3
SLPI SFRP4 PI3 MICAL2 COX7A1 AEBP1 CEACAM6 CLEC3B SAT1 DNAJC12 GPRC5A STEAP1 MALL IER5 JAG1 ASS1 PLIN2 DCN JCHAIN HOPX H2BC12 HPGD ASPN FAM117A XIC
EAF2 SPINK2 NRN1 EPCAM PLAAT3 DLK1 SCGB2A2 CASP10 CDH1 CYB5A SUGCT S100A12 MAFB CITED2 HMOX1 BIK CXCL14 GPC4 TPSAB1 DHCR24 CRYM KIAA0930 LGALS2 JMJD6 HDAC9
AKAP12 EMP1 POLG2 C1orf115 PLK2 DNAJA3 EIF5A SPRR1B HTRA1 KMO ID4 PPL TRIB2 CCN5 PLAAT4 PYCARD CD36 H2BC5 CA2 MZB1 CLDN8 PPP1R15A PPP1R3C FRZB JAM3
ICAM2 TOX3 KLHL24 ANXA4 BEX4 CAPN1 PAEP PON3 INHBA PTP4A1 BIRC3 CD200 SERINC5 EZR CALML5 ARHGAP29 NID2 CRYAB FN1 DEPTOR NAMPT FAR2 PHLDA2 TSC22D3 LMOD1
PRR5 IGLL1 ITM2C DCT SCUBE2 RIPK4 MYO1D PIP S100P SFN SLC26A3 SC5D DHDDS IFNGR1 BIRC2 SELL HSPA6 GALNT1 SWAP70 APOD GOLT1B CTSK RND1 FGF13 ABCA8
GPNMB ZC3H12A PRUNE2 SCPEP1 PMP22 RNF125 KCNS3 WT1 MMP9 PTK2B RALB TACSTD2 ARHGDIB RRAGD GPRC5B CFB RAB38 KRT17 CD37 CTSH LUM QPCT DAPK1 CELF2 CCN3
KLF2 ELOVL5 SIRPA ZNF395 MPO EFHD1 MICAL1 STK10 RIOK3 DCLK1 QRSL1 ECM2 MAFF FOSL2 ADIRF AKR1C3 PYGB SCGB1D2 CD9 RRAGC SCEL SLC30A1 DDIT3 EPHX1 SMPDL3A
DIPK1A ALDH3A2 CPA3 FOSB TPP1 GUSBP3 MLPH ANK2 STK26 EGR3 GBA1LP PLXNC1 ISG20 JARID2 MCOLN1 TMEM135 COMP LDAF1 UPP1 CORO1A SERHL2 KRT6A MYB ARMCX1 BANP
CTBP2 UGT2B28 SYNE3 RAP1GAP2 GCNT3 TTC9 OSR2 TCF7L2 ITGA7 GRN LAMC2 KRT6B MFGE8 SRD5A1 CD79B OPN3 MREG INAVA PRELP MFAP5 KRT19 DAAM2 HMGCS1 P2RX1
